# SLC5A4

Organism: Homo sapiens
Source: Harmonizome dataset LINCS L1000 CMAP CRISPR Knockout Consensus Signatures
Set type: gene perturbation
Association: gene-gene associations by differential expression of gene A following perturbation of gene B
Measurement: gene expression by L1000 assay

solute carrier family 5 (glucose activated ion channel), member 4.  (NCBI Entrez Gene Database, 6527)

Increased expression (249):
RB1, EVI2A, NVL, RGS10, MAGEA3, LIMCH1, RHOB, ABCC4, H2AC6, RCBTB2, MAL, CPVL, NPR3, CD9, ECI2, SELENOW, ENC1, CNPY3, PPBP, IMPA2, TXNDC9, AMDHD2, YTHDF1, BPHL, SMYD3,
PRKAR2B, REEP1, CDC42, PLAAT4, LOX, NMU, GTPBP8, MAGEA12, DLGAP5, NRGN, DAPK1, PAK1IP1, HSDL2, EPHA4, CDCA4, AK4, HAMP, ASCL1, NUSAP1, FAM162A, CLIC3, PRKCQ, PODXL, LYRM4, ZBTB18,
RPA3, S100A7, DCXR, POLE2, FASN, SRPX, CRLF1, MYCN, NOS3, NNMT, PTPRCAP, POLR2L, ITM2C, GAMT, NSL1, KIF20A, GYG1, AFP, MRPS16, RCN2, CDKN2C, ARHGDIB, COMMD8, ZIC1, CD96,
TMEM126B, BIN1, NQO2, TSNAX, CRBN, C1orf115, COG2, BBOX1, ID3, SMYD2, CRIPT, CGA, SUMO3, ADD3, DNTT, BARD1, PNMA2, PTTG1, GPR37, ANXA6, TUBB2A, PDP1, TIMM9, PIK3R1, H1-2,
TNIK, S100A8, GPR65, NDUFB5, LPAR1, MGAM, DNMT3B, GLDC, RMI1, CCKBR, TMEM38B, PCOLCE2, PPP3CB, MRPS2, GALNT2, AURKB, LSM1, TIMM8B, DEGS1, KRR1, PRPF4, P4HA1, EMX2, ENOPH1, BIRC5,
RRAS2, DMAC2L, SLC2A4RG, CDC20, GFAP, GUCY1A1, NDUFA9, ERLIN2, ABHD10, BAALC, VAMP5, TRAPPC2L, TSPAN12, CD48, OLFM1, BRD3OS, ENO2, CCNG1, PXMP2, CD1E, FSTL1, PDLIM3, LIPT1, SUB1, RAP2A,
NDUFA3, MED7, HNRNPL, METTL18, MRPS10, FAM107A, SIGIRR, GNG10, CLU, PLAAT1, ALDH6A1, NDUFA7, EFEMP1, TENM1, MEF2C, ASH2L, AGTPBP1, PCNX4, LSM3, COPS4, SELENOT, EEF1E1, DFFA, HMGB3, RPS4Y1,
NINJ2, TEX30, LTF, TIMM22, TIPRL, HPF1, AURKA, CHI3L2, CMTM6, CAMK2N1, PSRC1, PITX3, NDUFB7, EAF2, MRPS14, VAPA, MAGEB2, FOLR1, ADA, IKBKE, BIN2, EZR, PMP2, SDHAF3, ARL6IP5,
NDUFA8, CD8A, HIGD1A, GRWD1, ARMCX6, ZNF415, TYRP1, SLC35A5, VAMP8, CIAO3, CX3CR1, NUCKS1, MPC1, SLC15A2, TIMM8A, DNAJC24, GADD45GIP1, ENPP1, MRPL19, SIVA1, ARHGEF10, HLTF, ITGAE, WSB1, APOA2,
KDM5D, PLP1, FERMT2, BAG2, DDX6, BPIFA1, GUCY1B1, DCAF16, PRKACB, PSMA6, RXRA, TFAM, APOBEC3B, CD300A, ITGB3BP, SERPINE2, SIRT5, GAL, PPDPF, ZNF91, DLEU1, FXN, MEA1, ZNF544

Decreased expression (250):
CEACAM6, GPX2, XIC, TSPAN8, TBX3, CFD, ALDH1A1, AZGP1, GPNMB, AKR1C2, ZMYM2, AKR1C1, ADIRF, IRS2, CEACAM5, TLCD3A, AKR1C3, IFI27, RNF128, MX1, LGALS4, SMC1A, PELI1, GCNT3, MGLL,
LAMC2, TGFBI, SLC7A5, G0S2, FABP4, FXYD3, CHGB, CHAC1, XYLT1, COL15A1, CA2, CDH17, FILIP1L, SPINK1, COL14A1, STK26, CFB, SLC7A1, HSPA1A, YME1L1, CEACAM1, CX3CL1, OLFM4, FRY, CYP1B1,
AGTR1, KLF5, CLDN1, AGR2, TCN1, SLC6A14, HERPUD1, ZW10, CCL19, NUPR1, H1-0, ATP10B, GARS1, QPCT, ELANE, ACKR1, TSPYL5, OAS3, SERPING1, PRSS3, SERPINB5, HEPH, TRIB3, GABRP, KRT81,
CYP4B1, LGR5, TMEM176B, MYO1B, SPAG9, MMP10, RGS5, BEX1, USP12P1, UCHL1, ASPH, BTG1, MET, IRF8, AKR1B10, TM4SF4, AREG, RELB, CTSE, HSPH1, WARS1, SLC3A2, TRIM29, ITGA6, RASA4,
PLAU, SRC, DDX3X, CXCL10, ALOX5, SIRPA, CDIPT, RNF6, KRT14, GLA, STX4, DDX21, TRIM22, SLC12A2, ARNT2, REG3A, IL1RN, MX2, LYZ, HOXD1, EGR2, VSNL1, TFF1, RIPK2, TNS1,
PITRM1, ISLR, SLC35G2, NID1, MMP7, ASPN, EIF5A, PHLDA1, ASNS, STAT6, DNAJA3, SERINC5, DKK3, AOC1, ETS2, CIAPIN1, REG1A, CDH1, LAMP3, FEZ1, FMOD, TENT5A, AP3D1, TAC1, NCOA2,
TLE4, RGS13, LAMB3, GRB7, STC2, GAREM1, MYH11, LEF1, PRRC2C, ELF1, CEBPB, ARHGEF2, GSDMB, CHD9, PARP6, ACSL1, KBTBD2, RAPGEF5, TPBG, COL5A2, BACH2, AQP1, CD36, MAP1LC3B, VWF,
FGFBP1, MT1M, NR4A2, PLCXD1, KLHDC10, COMT, ESYT1, OAS2, CHRDL1, CFTR, CD40, AKAP8, TNFAIP2, MT2A, NDNF, COQ8A, SV2C, HPGD, TSPAN13, JMJD1C, MMP12, TNS3, ABCC3, ARHGEF40, NIT1,
S100A6, LAMP1, ACADVL, EPS8L3, SQSTM1, CYP27B1, RBMS1, RBM26, PLS3, SEZ6L2, TFF3, ZC3H12A, S100A10, DMBT1, TCIM, EGR1, EIF2AK3, EDNRB, DUOX2, PFKFB3, MT1G, RPS6KA3, CRYBG1, TMEM176A, CCL18,
C1S, BAG3, BAZ2B, ZNF589, MYO1E, A2M, SEMA3C, PDCD4, SMTN, HYAL1, SUSD6, PDGFRB, GFPT1, UFM1, CYP3A5, JCAD, NUP58, JAG1, FGF9, JAK1, ALAS1, LXN, CXCR4, ADGRG2, TNFSF10

Link: https://ncbi.nlm.nih.gov/gene/6527
